Set: Differentially Expressed Genes In Corpus Callosum Of HD Q175 Mice PMID26900923
Species: Homo sapiens
Database: Enrichr library HDSigDB Human 2021
Study: PMID:26900923
Set type: gene signatures collected for Huntington's disease research
Resource: https://www.hdinhd.org/

Genes (25):
- ABHD1 (abhydrolase domain containing 1)
- ACTG2 (actin gamma 2, smooth muscle)
- ACY3 (aminoacylase 3)
- ARHGAP24 (Rho GTPase activating protein 24)
- COL9A2 (collagen type IX alpha 2 chain)
- EHD2 (EH domain containing 2)
- IFI27 (interferon alpha inducible protein 27)
- IFI27L1 (interferon alpha inducible protein 27 like 1)
- IFI27L2 (interferon alpha inducible protein 27 like 2)
- IFI35 (interferon induced protein 35)
- IFITM1 (interferon induced transmembrane protein 1)
- IFITM2 (interferon induced transmembrane protein 2)
- IFITM3 (interferon induced transmembrane protein 3)
- IL13RA1 (interleukin 13 receptor subunit alpha 1)
- NPY (neuropeptide Y)
- OSBPL5 (oxysterol binding protein like 5)
- RASAL3 (RAS protein activator like 3)
- RNPEP (arginyl aminopeptidase)
- SMOC1 (SPARC related modular calcium binding 1)
- SORCS3 (sortilin related VPS10 domain containing receptor 3)
- TAP2 (transporter 2, ATP binding cassette subfamily B member)
- TGM2 (transglutaminase 2)
- TMC3 (transmembrane channel like 3)
- TMEM119 (transmembrane protein 119)
- TNFRSF1A (TNF receptor superfamily member 1A)
